# LJP006 A375 24H-fostamatinib-1.11

Organism: Homo sapiens
Source: Enrichr library LINCS L1000 Chem Pert
Set type: genes differentially expressed after treatment with a drug or compound
Resource: https://clue.io/

Up-regulated or higher (71):
- NMRK1 (nicotinamide riboside kinase 1)
- MFAP3L (microfibril associated protein 3 like)
- CDH17 (cadherin 17)
- FOSB (FosB proto-oncogene, AP-1 transcription factor subunit)
- H2BC7 (H2B clustered histone 7)
- NFKBIA (NFKB inhibitor alpha)
- TFF1 (trefoil factor 1)
- CELF2 (CUGBP Elav-like family member 2)
- FOS (Fos proto-oncogene, AP-1 transcription factor subunit)
- NOTCH1 (notch receptor 1)
- INPP5D (inositol polyphosphate-5-phosphatase D)
- H3C10 (H3 clustered histone 10)
- H2AC6 (H2A clustered histone 6)
- GADD45B (growth arrest and DNA damage inducible beta)
- CLGN (calmegin)
- EGR1 (early growth response 1)
- IER2 (immediate early response 2)
- SEC62 (SEC62 preprotein translocation factor)
- FNBP1 (formin binding protein 1)
- GDF15 (growth differentiation factor 15)
- TOB1 (transducer of ERBB2, 1)
- H2BC5 (H2B clustered histone 5)
- TMEM47 (transmembrane protein 47)
- SDC2 (syndecan 2)
- H2BC6 (H2B clustered histone 6)
- DST (dystonin)
- MAPKAPK2 (MAPK activated protein kinase 2)
- NR4A2 (nuclear receptor subfamily 4 group A member 2)
- SLC30A1 (solute carrier family 30 member 1)
- TNFSF10 (TNF superfamily member 10)
- H2BC9 (H2B clustered histone 9)
- H2BC12L (H2B clustered histone 12 like)
- CHST1 (carbohydrate sulfotransferase 1)
- ISG15 (ISG15 ubiquitin like modifier)
- PLCB4 (phospholipase C beta 4)
- OLFM4 (olfactomedin 4)
- KLF4 (KLF transcription factor 4)
- SERPINB9 (serpin family B member 9)
- MTSS1 (MTSS I-BAR domain containing 1)
- SEMA3C (semaphorin 3C)
- ST7 (suppression of tumorigenicity 7)
- IER5 (immediate early response 5)
- ATF3 (activating transcription factor 3)
- SLC12A2 (solute carrier family 12 member 2)
- DUSP1 (dual specificity phosphatase 1)
- BLNK (B cell linker)
- H1-2 (H1.2 linker histone, cluster member)
- CDKN1A (cyclin dependent kinase inhibitor 1A)
- CYCS (cytochrome c, somatic)
- AURKA (aurora kinase A)
- GADD45A (growth arrest and DNA damage inducible alpha)
- AKAP8L (A-kinase anchoring protein 8 like)
- ARL4A (ARF like GTPase 4A)
- LGMN (legumain)
- GRB7 (growth factor receptor bound protein 7)
- KRT20 (keratin 20)
- H2BC4 (H2B clustered histone 4)
- PLK2 (polo like kinase 2)
- RUBCNL (rubicon like autophagy enhancer)
- ID1 (inhibitor of DNA binding 1)
- LEFTY1 (left-right determination factor 1)
- SLC7A11 (solute carrier family 7 member 11)
- TACC1 (transforming acidic coiled-coil containing protein 1)
- CCN1 (cellular communication network factor 1)
- TUBA4A (tubulin alpha 4a)
- CEACAM7 (CEA cell adhesion molecule 7)
- H2BC12 (H2B clustered histone 12)
- PLAGL1 (PLAG1 like zinc finger 1)
- ASS1 (argininosuccinate synthase 1)
- CCDC85B (coiled-coil domain containing 85B)
- ID2 (inhibitor of DNA binding 2)

Down-regulated or lower (70):
- AK4 (adenylate kinase 4)
- ALOX5AP (arachidonate 5-lipoxygenase activating protein)
- AQP3 (aquaporin 3 (Gill blood group))
- ATP6V1D (ATPase H+ transporting V1 subunit D)
- B4GALT5 (beta-1,4-galactosyltransferase 5)
- CCNE2 (cyclin E2)
- CCNF (cyclin F)
- CDCA4 (cell division cycle associated 4)
- CDH2 (cadherin 2)
- CDK1 (cyclin dependent kinase 1)
- CHEK2 (checkpoint kinase 2)
- CKAP4 (cytoskeleton associated protein 4)
- COL1A2 (collagen type I alpha 2 chain)
- COL3A1 (collagen type III alpha 1 chain)
- COL4A2 (collagen type IV alpha 2 chain)
- COL6A1 (collagen type VI alpha 1 chain)
- CREB1 (cAMP responsive element binding protein 1)
- CSTA (cystatin A)
- DDX3Y (DEAD-box helicase 3 Y-linked)
- DNAJC12 (DnaJ heat shock protein family (Hsp40) member C12)
- DPYSL3 (dihydropyrimidinase like 3)
- EIF1AY (eukaryotic translation initiation factor 1A Y-linked)
- EMG1 (EMG1 N1-specific pseudouridine methyltransferase)
- FABP7 (fatty acid binding protein 7)
- FMOD (fibromodulin)
- FN1 (fibronectin 1)
- GATM (glycine amidinotransferase)
- GINS1 (GINS complex subunit 1)
- H1-10 (H1.10 linker histone)
- H4C3 (H4 clustered histone 3)
- HBB (hemoglobin subunit beta)
- HMGA2 (high mobility group AT-hook 2)
- ICAM1 (intercellular adhesion molecule 1)
- ID4 (inhibitor of DNA binding 4)
- IGF1R (insulin like growth factor 1 receptor)
- IGFBP3 (insulin like growth factor binding protein 3)
- KDM5D (lysine demethylase 5D)
- KRT6A (keratin 6A)
- LGALS2 (galectin 2)
- LGALS3BP (galectin 3 binding protein)
- LRIG1 (leucine rich repeats and immunoglobulin like domains 1)
- MAD2L1 (mitotic arrest deficient 2 like 1)
- MAP7 (microtubule associated protein 7)
- MCM6 (minichromosome maintenance complex component 6)
- MXRA7 (matrix remodeling associated 7)
- MYH10 (myosin heavy chain 10)
- NREP (neuronal regeneration related protein)
- OAT (ornithine aminotransferase)
- PCLAF (PCNA clamp associated factor)
- PLIN2 (perilipin 2)
- POLE2 (DNA polymerase epsilon 2, accessory subunit)
- QPCT (glutaminyl-peptide cyclotransferase)
- RPS4Y1 (ribosomal protein S4 Y-linked 1)
- S100A7 (S100 calcium binding protein A7)
- SCG5 (secretogranin V)
- SERPINB2 (serpin family B member 2)
- SINHCAF (SIN3-HDAC complex associated factor)
- SPRR3 (small proline rich protein 3)
- SST (somatostatin)
- STC2 (stanniocalcin 2)
- STEAP1 (STEAP family member 1)
- TACSTD2 (tumor associated calcium signal transducer 2)
- TOMM70 (translocase of outer mitochondrial membrane 70)
- TOP2A (DNA topoisomerase II alpha)
- TOPBP1 (DNA topoisomerase II binding protein 1)
- TPSAB1 (tryptase alpha/beta 1)
- UBE2C (ubiquitin conjugating enzyme E2 C)
- WEE1 (WEE1 G2 checkpoint kinase)
- WFDC2 (WAP four-disulfide core domain 2)
- WWTR1 (WW domain containing transcription regulator 1)
